# CRCGN015_MCF10A.TP53.M_24H:D16

Organism: Homo sapiens
Source: Harmonizome dataset Carcinogenome Chemical Perturbation Carcinogenicity Signatures
Set type: small molecule perturbation
Association: gene-small molecule perturbation associations by differential expression of gene following small molecule perturbation
Measurement: gene expression by L1000 assay

n-butyl chloride 102.99 um perturbation at 24 h in MCF10A.TP53.M (Carcinogenome)

Increased expression (22):
- FKBP14 (FKBP prolyl isomerase 14)
- SNAP25 (synaptosome associated protein 25)
- WIF1 (Wnt inhibitory factor 1)
- HBA1 (hemoglobin subunit alpha 1)
- HLA-DRA (major histocompatibility complex, class II, DR alpha)
- SCG3 (secretogranin III)
- CASP7 (caspase 7)
- RABEPK (Rab9 effector protein with kelch motifs)
- STMN4 (stathmin 4)
- MOK (MOK protein kinase)
- BDH1 (3-hydroxybutyrate dehydrogenase 1)
- MECR (mitochondrial trans-2-enoyl-CoA reductase)
- COPS7A (COP9 signalosome subunit 7A)
- NKX2-2 (NK2 homeobox 2)
- NSG2 (neuronal vesicle trafficking associated 2)
- ATP1A3 (ATPase Na+/K+ transporting subunit alpha 3)
- APLP1 (amyloid beta precursor like protein 1)
- MCUR1 (mitochondrial calcium uniporter regulator 1)
- ATP6V0E1 (ATPase H+ transporting V0 subunit e1)
- SLC31A1 (solute carrier family 31 member 1)
- BIRC2 (baculoviral IAP repeat containing 2)
- CPZ (carboxypeptidase Z)

Decreased expression (21):
SGK1, TCTA, STUB1, PSMB8, DYNLT3, C2CD5, PUF60, GPAA1, MRPL30, SNCA, TSR3, SCRIB, ANTKMT, RHOT2, NGRN, PSMB9, THAP11, ATP11B, ATP6V0C, RHBDF1, TUBA4A
